Organism: Homo sapiens
Source: Enrichr library L1000 Kinase and GPCR Perturbations
Set type: genes differentially expressed after knockdown, knockout, mutation or overexpression of the named gene
Resource: https://clue.io/

Up-regulated or higher (300):
ABCG4, ACOT8, ACOX1, ACVR1B, ADAM19, ADM2, AGFG2, AP5Z1, ARHGEF26, ASB1, AZGP1P1, B3GALT2, BAIAP2, BCAN, BFSP2, BICD1, BOK, BTK, BTN1A1, BTRC, C5AR2, CACNA1B, CACNG1, CAPN5, CASP5,
CCDC134, CCDC40, CCDC71, CCKAR, CCNP, CCT8L2, CD209, CDX4, CEACAM4, CELF3, CLBA1, CLCN6, COLQ, CRTC1, CSHL1, CTNS, CXCR1, DAGLA, DBT, DDR1-DT, DGKQ, DHX35, DHX57, DIP2A, DKFZP434A062,
DNAAF8, DNAH9, DTX2P1-UPK3BP1-PMS2P11, DYRK1A, EFCAB11, EFCAB6, EIF2B5, ELOB, ENOX2, EPHA5, ERC1, ERC2-IT1, ETV2, ETV4, FAM149B1, FAM153A, FAM76A, FARSA, FOXC2, FOXL1, FOXM1, FUT6, GADD45A, GALK1, GALK2,
GDF15, GDNF, GLI2, GLRA1, GMEB1, GNB1L, GOSR1, GPATCH4, GPR162, GPR31, GPR50, GPRIN2, GRM4, GRM7, GRM8, GSTA3, GUCA1A, GUSBP11, H2AC17, H2BC3, H3C1, H3C8, H4C13, H4C4, H6PD,
HAAO, HCRT, HGH1, HIVEP3, HSF4, HTR4, HUS1, HYDIN, ICAM1, IDH3G, IFNA6, IFT27, IFT56, IGF1R, IGH, IGLV4-60, IP6K1, IPO8, JRK, KATNBL1, KCNA4, KCNV2, KIAA0408, KLF12, KRT23,
KRT32, KRTAP4-7, KSR1, L1TD1, L3MBTL1, LCMT2, LDAH, LFNG, LGALS13, LINC00474, LOC100128640, LOC100130741, LOC284244, LOC646934, LPCAT3, LRIT1, LRRN2, LYZL6, MAFB, MAML3, MASP1, MAST1, MCAT, MED9, MEGF6,
MINK1, MMACHC, MMP16, MOCS3, MRM1, MRPS14, MT4, MTCL2, MTMR8, MTNR1B, MYL6, NEURL1, NFYC, NLE1, NLGN1, NME1, NOS1, NPHP1, NPHP4, NT5M, NTRK3, OBP2A, OPRD1, OPRL1, OR12D2,
OR7E24, OTUB1, PADI1, PAOX, PARK7, PAX3, PDGFRA, PEX10, PEX16, PIGF, PIMREG, PIN1P1, PLEKHS1, PLOD3, POM121L9P, POU5F1P3, PPIEL, PPY2P, PRDM12, PRMT8, PROZ, PRUNE2, PSMC3IP, PTCH2, PTPN6,
RAB11FIP3, RAB36, RAB40C, RAI1, RALY, RANGAP1, RAP2A, RAPGEFL1, RBFA, REPS1, RGS9, RHOBTB2, RORC, RPGRIP1L, RPL10, RPN1, RPS28, RRAGB, SCIN, SCN8A, SCNN1D, SDHAF3, SEMA7A, SLC12A9, SLC15A1,
SLC16A8, SLC1A6, SLC25A14, SLC25A17, SLC4A8, SLC5A4, SLC66A3, SLC7A4, SMAD1, SNAPC2, SNRPN, SNU13, SNX4, SNX7, SPDEF, SPTLC3, SYDE1, TAF1A, TAF6L, TBCD, TBPL1, TCF20, TEDAR, TERF2IP, TES,
TEX11, TEX15, TEX41, THAP3, THNSL1, THTPA, TLL2, TMEM212, TMEM59L, TMEM94, TMT1A, TPP2, TPSG1, TRANK1, TRAPPC9, TRBC2, TRIM15, TRIM48, TRMT1L, TRMT61A, TRPC4, TSC2, TSR3, TTC12, TTC17,
TTC38, UBE2O, UNC45A, VPS13D, VPS50, VSX1, WARS2, WDTC1, WNT2B, WRAP53, XRCC6, YIF1B, ZBBX, ZFHX2, ZIC4, ZMAT5, ZNF112, ZNF215, ZNF236, ZNF282, ZNF710, ZNF771, ZNF835, ZNHIT2, ZSWIM1

Down-regulated or lower (300):
LHCGR, ZC3H11A, PBOV1, TLK1, CHRNA4, DGCR8, CNOT9, CYP7B1, KLF17P1, GORASP2, ZMYM5, RPL24, CDKL2, GPR107, GPSM3, SH3BP2, CDON, NCKAP1L, WDR33, PREX2, WFDC8, PIAS2, RIF1, CYRIB, MRPL22,
RNF8, MAX, PEAK1, TSKS, DHX34, TPT1, LRRC41, MEX3D, ARK2N, POU6F1, BNIP3, FAS, KCNC2, MAML1, VPS54, PAQR5, EIF2D, CAMK4, RPL9, ANKLE2, SERGEF, SLC38A1, FAM120A, CRYBB2P1, NKAIN1,
PHF2, ARSD, KCNE2, KLHL29, PTPN11, C13ORF41, CYP2U1, PML, XRCC1, DTNB, ZFYVE26, SORBS3, SLC5A7, NRDE2, CDC20, KCNJ1, CCDC88C, BRCA2, HDAC2, FBXW2, OSGIN2, FRMD4B, RPS6KB1, SH2B1, GIPR,
LPL, TSBP1, EEF1A1, TSHZ2, CADM4, TAS2R4, ZFY, ANAPC1, PRDM16, HCG4B, OR7A5, CRHR1, CENPO, GLE1, PDS5A, IDH1, POLQ, KCNQ1DN, SENP5, ZBTB40, SLC2A4, FBXO46, MAN2A2, GLYR1, RPL21,
USP22, LOC100507630, XCR1, MAEA, FGF16, MRPS15, CIZ1, KEL, TRMO, SLC67A2, CLDN9, AHCYL1, UCP1, QTMAN, EXO5, FAF2, KCNC4, KRT3, PKP4, VIPR2, MYO7B, KRT84, NIF3L1, KCND1, TAOK2,
KDSR, FLJ13224, TNNI3K, AMIGO2, RPLP0, PDE1C, SCN10A, PSD4, SPACA1, POU3F1, CSNK1G1, NEU2, RAD23B, CEP152, IFNA1, HAUS3, HUWE1, TNXB, PRG4, ING1, GABARAPL3, RPS24, EIF4E2, RHBDL1, AVP,
ONECUT2, PCSK7, FANCA, AGFG1, EBF2, SCAND2P, STAM2, PLEKHM1, TAP2, GCM1, GID4, ASNS, PLK4, ZNF254, SIGLEC8, RECQL5, SETD2, RUNX1, SMARCAL1, SIRT4, UBE2K, CSF1, BUB1, PAPOLG, RPS4X,
APAF1, RPL32, AFF4, EHMT1, OR3A2, TCOF1, TTI2, CAMSAP2, FAM120C, KIAA1654, NUP188, MAFK, NPPA, KCNQ3, NCLN, TAPT1, LOC282997, ADRA1D, ACTR8, PRX, NF2, IL5, LOC100507619, GFRA2, GPX5,
RDH8, SLC6A2, IKZF1, FOXA2, NMT1, ATXN2L, SLC5A6, BTBD7, LOC100294145, FOXP3, KRT36, PSMD5, HCG4, DLX4, PTGER3, ZNF142, NOP14-AS1, TNIP1, SLBP, MR1, KCNB2, PDPR, LARP7, SMC2, KMT2A,
STK38, ZWINT, PDCL, HTR7, HTT, HOOK2, GPR45, OR1F2P, SEC24D, MAPK11, TAAR2, MYL12A, PSMD14, ECE1, CCDC7, AVPR2, ABCA2, NGB, HUNK, CAMKMT, GPN1, GTF3C2, PRKACG, YY2, FMO6P,
FXN, OR2W1, TMEM74B, TAS2R14, MORC2, STRN, BTF3, ZNF276, TRMT9B, IDUA, RPS13, CCDC57, ORC1, MYH15, KDM4D, HTR1F, GTF3C4, CCDC93, POM121, MKRN7P, METTL5, TMEM51, PTPN22, PPP6C, LAP3,
INVS, WDR59, NCBP1, CATSPERB, ZSCAN32, NCKIPSD, IL10, GNAS, PTPRK, BBC3, DLX6, RBP3, LSS, SLC7A6, NKX6-1, TAAR3P, HSPA1L, TBC1D13, RBM26, RREB1, NECTIN1, EYA3, TLR6, ATG4B, RFC1

Gene list: ROCK2 knockdown 96h HCC515
